Set: CDON
Organism: Homo sapiens
Source: Harmonizome dataset CM4AI KOLF21J CRISPRi Gene Perturbation Atlas
Set type: gene perturbation
Association: gene-gene perturbation associations by differential expression of gene A following perturbation of gene B
Measurement: gene expression by RNA-seq
cell adhesion associated, oncogene regulated. This gene encodes a cell surface receptor that is a member of the immunoglobulin superfamily. The encoded protein contains three fibronectin type III domains and five immunoglobulin-like C2-type domains. This protein is a member of a cell-surface receptor complex that mediates cell-cell interactions between muscle precursor cells and positively regulates myogenesis. [provided by RefSeq, Aug 2011] (NCBI Entrez Gene Database, 50937)

Increased expression (261):
HDC ASB15 SLC6A4 MAP3K7CL NPAP1 GIP NIPSNAP3B OR5B12 SERPINA11 ANKRD22 PRICKLE4 NXPH4 DNAJC5G TNFRSF13B RASL10A CD300LG PVRIG TCP11L2 ACR XPNPEP2 GPR75 SLFN11 ZRSR2 SLC6A18 CD6
LILRA6 MGAM2 PCDHB3 ADTRP MOGAT2 PARP10 KCNE4 CX3CR1 SHE JCHAIN RPEL1 HMX3 GYS2 MYL4 ITIH2 LCN12 GNAT2 PTGER4 CABS1 PERM1 GJB2 FFAR4 MUC5B DSG3 OLIG1
ASB12 GPR22 ARHGEF15 UBE2U SPAG8 CATSPERH MYOCOS DERPC ALPG CCN2 MCHR1 ROPN1B VN1R2 ACER1 RCVRN HEY1 DUSP8 MSANTD5 CALHM5 KASH5 PNMA6F EXOC1L TMDD1 LOC124902436 TMEM238L
SMIM43 TRIM75 CLEC20A UBE2L5 DUSP29 ELOA2 DUSP9 STMN4 APOBEC3H MS4A13 CDKN2A GJD2 INSRR SEMA3G LOC107986837 OR8D4 SNX20 CLDN2 PCDHB12 RHOXF2 C7 FGFBP1 GDF9 C1QTNF9B TMPRSS6
BDKRB1 MYPN GC GRAP IMPG2 TBX10 GATA1 MS4A3 MOV10L1 KLHL33 STAP1 ZMYND10 C1orf105 EFCC1 GSC2 LYG1 CTSB NANOGNB TBC1D10C GPR61 APOLTP POF1B ACCSL PPP2R1B CYBB
SMIM22 KLHDC1 ALAS2 POU4F1 TYR TTLL10 INSL6 ADAM7 CYP4F22 LYZ UBALD2 RGCC FGG P2RX6 PDZRN4 DMRTA1 RAB40AL TEX12 MRPL13 PCDH15 FBXO47 CD52 APOC4 NR5A1 ENTPD8
TP63 SERPINA6 TBC1D3L KCNN4 TG MRPL10 ACLY SLC36A2 ZNF566 TMEM88 DRC7 WFDC11 LHB TTC36 FOXS1 TSSK1B ZNF835 SPNS3 BCL2 AHSG ZNF831 LY6G6C PSTPIP1 OR6B1 FCER1A
C22orf31 KCNH4 PHACTR3 POU3F2 RHEB STMND1 EXOC5 GPRC6A NTSR2 KCNK16 PRSS57 MPHOSPH6 ZNF66 POTEJ SGCG PXT1 APOL1 TRPM2 TRPM8 TRIQK AMY2B CLTA BLMH NPHP1 UBE2M
BAG4 PLEKHH1 CLTB CCDC92 TFEB SLC17A6 MAN1A1 NBPF20 ZFP57 VWA3A ADCY4 CSF2RA GSDMA PSORS1C1 SLC37A2 NKTR DNAAF4 IL27RA OSBPL1A PRSS21 ZRANB3 RTCB LEFTY2 PREB BRAP
PSMB2 NEK5 LAMA1 GFPT1 IARS1 MTUS1 PLAGL1 FCRLB TSNAXIP1 FNDC9 ANKRD26 MEIS1 ZNF385D SCAMP1 HRH2 AKAP1 ROBO2 CENPO PLEKHH2 UNC5C NAGPA GRB10 FRMD5 EFS METAP1D
MTAP UBL3 HEBP1 WBP2 FARP2 CDC42BPG SGO1 ARHGAP12 NADK2 RNASEH1 CCNY

Decreased expression (113):
- ODAD1 (outer dynein arm docking complex subunit 1)
- RPL13A (ribosomal protein L13a)
- POSTN (periostin)
- CNFN (cornifelin)
- IGF2BP3 (insulin like growth factor 2 mRNA binding protein 3)
- PGAP1 (post-GPI attachment to proteins inositol deacylase 1)
- SULT6B1 (sulfotransferase family 6B member 1)
- ARID5B (AT-rich interaction domain 5B)
- FGF4 (fibroblast growth factor 4)
- BTBD19 (BTB domain containing 19)
- TPH1 (tryptophan hydroxylase 1)
- ZFP36 (ZFP36 zinc finger CCCH-type)
- LPO (lactoperoxidase)
- PM20D1 (peptidase M20 domain containing 1)
- FOXP3 (forkhead box P3)
- ERN2 (endoplasmic reticulum to nucleus signaling 2)
- ECEL1 (endothelin converting enzyme like 1)
- USP27X (ubiquitin specific peptidase 27 X-linked)
- IFIT1B (interferon induced protein with tetratricopeptide repeats 1B)
- ZNF441 (zinc finger protein 441)
- SPAG4 (sperm associated antigen 4)
- OAF (out at first homolog)
- HBQ1 (hemoglobin subunit theta 1)
- SSBP2 (single stranded DNA binding protein 2)
- STXBP3 (syntaxin binding protein 3)
- CCDC13 (coiled-coil domain containing 13)
- OR2A1 (olfactory receptor family 2 subfamily A member 1)
- VEGFD (vascular endothelial growth factor D)
- GPR52 (G protein-coupled receptor 52)
- CELF6 (CUGBP Elav-like family member 6)
- DPAGT1 (dolichyl-phosphate N-acetylglucosaminephosphotransferase 1)
- DGAT2L6 (diacylglycerol O-acyltransferase 2 like 6)
- ANKRD7 (ankyrin repeat domain 7)
- CBFA2T3 (CBFA2/RUNX1 partner transcriptional co-repressor 3)
- NFYC (nuclear transcription factor Y subunit gamma)
- GAL3ST4 (galactose-3-O-sulfotransferase 4)
- ZNF708 (zinc finger protein 708)
- RSPH10B2 (radial spoke head 10 homolog B2)
- DNASE1L1 (deoxyribonuclease 1 like 1)
- STRC (stereocilin)
- MTCH2 (mitochondrial carrier 2)
- C2CD4D (C2 calcium dependent domain containing 4D)
- LMX1B (LIM homeobox transcription factor 1 beta)
- PCDHAC1 (protocadherin alpha subfamily C, 1)
- USP35 (ubiquitin specific peptidase 35)
- APOB (apolipoprotein B)
- APOH (apolipoprotein H)
- ABHD1 (abhydrolase domain containing 1)
- CARD6 (caspase recruitment domain family member 6)
- RIIAD1 (regulatory subunit of type II PKA R-subunit domain containing 1)
- MAFB (MAF bZIP transcription factor B)
- TMEM127 (transmembrane protein 127)
- ELOVL1 (ELOVL fatty acid elongase 1)
- DLAT (dihydrolipoamide S-acetyltransferase)
- POLD4 (DNA polymerase delta 4, accessory subunit)
- TMEM256 (transmembrane protein 256)
- NPW (neuropeptide W)
- GOLGA6L10 (golgin A6 family like 10)
- UCP3 (uncoupling protein 3)
- CASR (calcium sensing receptor)
- TRIM45 (tripartite motif containing 45)
- ZNF146 (zinc finger protein 146)
- PTK7 (protein tyrosine kinase 7 (inactive))
- ABCC8 (ATP binding cassette subfamily C member 8)
- TMEM130 (transmembrane protein 130)
- RPL35 (ribosomal protein L35)
- SLC27A2 (solute carrier family 27 member 2)
- ZNRD2 (zinc ribbon domain containing 2)
- LAMP2 (lysosome associated membrane protein 2)
- TCEAL3 (transcription elongation factor A like 3)
- SLC10A1 (solute carrier family 10 member 1)
- ADAM28 (ADAM metallopeptidase domain 28)
- TNPO1 (transportin 1)
- CATSPER2 (cation channel sperm associated 2)
- MAP3K11 (mitogen-activated protein kinase kinase kinase 11)
- LYRM4 (LYR motif containing 4)
- ANAPC7 (anaphase promoting complex subunit 7)
- MMRN2 (multimerin 2)
- TMEM253 (transmembrane protein 253)
- CDON (cell adhesion associated, oncogene regulated)
- FGFR1 (fibroblast growth factor receptor 1)
- LANCL1 (LanC like glutathione S-transferase 1)
- CCAR2 (cell cycle and apoptosis regulator 2)
- FAM194C (family with sequence similarity 194 member C)
- CFAP52 (cilia and flagella associated protein 52)
- SREK1 (splicing regulatory glutamic acid and lysine rich protein 1)
- RPL18 (ribosomal protein L18)
- OS9 (OS9 endoplasmic reticulum lectin)
- PIWIL2 (piwi like RNA-mediated gene silencing 2)
- REXO4 (RNA exonuclease 4)
- AKAP13 (A-kinase anchoring protein 13)
- NAXE (NAD(P)HX epimerase)
- TMEM177 (transmembrane protein 177)
- SLC35A1 (solute carrier family 35 member A1)
- ANKFY1 (ankyrin repeat and FYVE domain containing 1)
- RNF157 (ring finger protein 157)
- MAGI2 (membrane associated guanylate kinase, WW and PDZ domain containing 2)
- GPRIN3 (GPRIN family member 3)
- TRIM47 (tripartite motif containing 47)
- LHX6 (LIM homeobox 6)
- GFY (golgi associated olfactory signaling regulator)
- PLAC1 (placenta associated 1)
- MAZ (MYC associated zinc finger protein)
- UGP2 (UDP-glucose pyrophosphorylase 2)
- GTPBP1 (GTP binding protein 1)
- CMTR2 (cap methyltransferase 2)
- ACAD9 (acyl-CoA dehydrogenase family member 9)
- TCF7 (transcription factor 7)
- CNNM4 (cyclin and CBS domain divalent metal cation transport mediator 4)
- MIEF2 (mitochondrial elongation factor 2)
- MBTPS1 (membrane bound transcription factor peptidase, site 1)
- PHF1 (PHD finger protein 1)
- UBAP2L (ubiquitin associated protein 2 like)
